Organism: Homo sapiens
Source: DSigDB
Evidence: expression signature from Connectivity Map microarrays

Down in HL60 cells (3):
- COPA (coat protein complex I subunit alpha)
- DHX9 (DExH-box helicase 9)
- MCL1 (MCL1 apoptosis regulator, BCL2 family member)

Compound: loracarbef
